# CPC006 RMUGS 6H-chr 2797-80.0

Organism: Homo sapiens
Source: Enrichr library LINCS L1000 Chem Pert
Set type: genes differentially expressed after treatment with a drug or compound
Resource: https://clue.io/

Up-regulated or higher (32):
BNIP3L, ADM, ARID5B, PTPN22, TMEM144, INTS9, HEATR1, PIGF, LMAN2L, ASRGL1, SMNDC1, NR0B2, ADH5, IREB2, SLC27A3, ITFG2, OGT, UTP25, AP2S1, GNG5, HTR3A, AMDHD2, CALU, EPOR, RTN3,
TESK1, TFEB, NPHS1, ITGA2B, NPHS2, ATP2B3, ATAD2

Down-regulated or lower (44):
ABCC8 ABL1 ANAPC5 ANK1 ANK2 ARID3B ASIC2 BSPRY C2orf68 CALU CAPNS1 CASQ2 CBLB CCL5 CD63 CHIC2 CHRNA3 COL8A1 CTSL DHRS2 DIAPH2-AS1 DICER1 EHMT1 EID1 EPS8L2
FAM135A GABRA6 GGA1 GLOD4 H4C4 HHEX HHLA1 HIC2 HLTF HNRNPH2 HSPH1 INO80B KANSL1L MAN2B1 POLD4 POLG2 SEC63 TOP2A WIPF2
